Set: MAGEH1
Organism: Homo sapiens
Source: Harmonizome dataset CM4AI KOLF21J CRISPRi Gene Perturbation Atlas
Set type: gene perturbation
Association: gene-gene perturbation associations by differential expression of gene A following perturbation of gene B
Measurement: gene expression by RNA-seq
melanoma antigen family H1. This gene belongs to the non-CT (non cancer/testis) subgroup of the melanoma-associated antigen (MAGE) superfamily. The encoded protein is likely associated with apoptosis, cell cycle arrest, growth inhibition or cell differentiation. The protein may be involved in the atRA (all-trans retinoic acid) signaling through the STAT1-alpha (signal transducer and activator of transcription 1-alpha) pathway. [provided by RefSeq, Aug 2013] (NCBI Entrez Gene Database, 28986)

Increased expression (273):
MAP3K4-AS1, GCK, KIFC2, SLC10A4, IL11RA, DDX4, CHRNB3, CD52, BATF2, GRIA2, RPA4, C6orf118, AKR7L, C2CD4B, C16orf86, KLF5, KLF1, CORT, C17orf78, TAF9B, LANCL3, POPDC2, SEZ6L, ITIH2, IRX5,
AKAP14, CXorf65, SLC25A45, SKOR1, GIMAP4, PDE7B, TNFSF10, SFXN3, OPRL1, BATF, AIFM3, CD300A, KCNJ2, TCAF2, PTGFR, NR2F2, NPR3, CD22, OR51I2, TMEM52B, LOXL4, ADAM29, ADAM20, NOL10, CCDC87,
UPP2, FNDC7, C1orf146, DLL4, LRRIQ4, S100A9, C1GALT1C1L, GPR101, HBM, PGBD4, MYO1A, TEX38, C17orf114, TMPRSS7, TEDDM1, WNT16, RASD1, GCSAM, MAGIX, UGT2B4, ZNF705D, GATA1, MROH5, TBC1D3B, FIMP1,
NOTCH2NLB, SMIM43, MYMK, H2AC19, SEPTIN12, MEIOSIN, H2BC1, ADGRG3, BNC1, SRGN, FAM107A, COX8C, PABPC1L2A, TAS2R5, FER1L6, INHBC, CARD16, CDH5, C5orf58, SIGLECL1, TRIM15, PON1, HES3, SYCP1, PCDHA6,
C7orf57, EXOC3L1, TLR1, PTP4A1, OLAH, IL31RA, EDAR, CLDN9, TUBA3D, MAP1LC3C, IL5RA, TMPRSS15, TNR, DUSP26, VWA3A, ITGA10, LY96, AQP4, DMRT3, TBPL2, CDH17, CRHBP, PCDHGA7, CLRN1, BCL2L15,
GPR50, ZMYND10, SLCO2B1, NACA2, ZCCHC18, AMIGO1, PDZRN4, SLC22A24, C18orf63, OR56A1, TEX12, HAMP, IL11, VWA7, EREG, GFI1B, LY6G6D, PTPN22, ALDH3A1, TSPAN32, PRSS55, PPP1R27, CDH10, PHOX2A, GLT6D1,
ASTL, LCP2, SLC6A12, CD86, CD8A, PTCRA, RAD21L1, ANKRD2, CIB3, NNMT, RBM12B, ESPNL, SERPINB8, CXCR5, MSMP, INSL6, ANKRD65, C2orf66, TULP2, ACKR2, RIN1, CASS4, FUT6, CCL19, PAGE4,
IL21R, CNBD1, SHROOM1, DCP2, LZTR1, RBP2, CFAP91, RGMB, ZNF799, TMEM9B, ZNF529, PDIA4, BNIP3, YBX3, ZNF619, CLDN18, EXD1, CERCAM, RASSF9, TRHR, CCK, PGAM2, RUNDC3B, GAB3, TMEM191C,
CDH15, SMARCD3, URGCP, ARAF, SFRP1, RBM38, HPSE, MAD2L2, RNF185, GRB14, GUSB, ERLEC1, SPG11, KNSTRN, PEAR1, LRRC63, ABHD16A, RASGEF1A, PPM1G, CD82, IRS4, PRR5L, MIS12, REDIC1, FAM50B,
CAMK2B, NAGK, CCT7, DLG2, ECSCR, HDHD2, NOP53, MORN1, PLXNA3, BBOF1, NUDT17, RAD51D, DDX60, AK8, BLVRA, NUFIP2, KCNQ1, MT1F, B3GAT2, PTPN21, IQGAP3, PLP2, MAST3, MRPL24, DCTN1,
ACADSB, SF3A2, MRPL57, WFDC2, FBXO38, AKR1A1, ITGA6, SHF, PRR15, ZFP62, C12orf43, MED14, KCNQ4, ATF1, SNURF, OSBPL8, FAM107B, CLHC1, RPL27, TGOLN2, NUBP2, ESPL1, SMARCC1

Decreased expression (132):
IL18, SOAT1, AKR1C1, IKZF3, FBXO8, ENPP4, NUBPL, TMEM132E, MUC1, PXDC1, PNPLA1, CERKL, DQX1, DNAJB13, PCDHGA1, DIABLO, NEU4, IDO2, C11orf96, IRF4, TMEM229A, CTRL, ECEL1, COL17A1, UPK1B,
WAS, CFAP141, RAC2, TNS4, SPINT4, SLC6A3, RBPJL, SLC25A34, DKK2, PRODH, CD70, SUSD2, RBM24, CHST1, KAT5, IRAG1, ANO9, MAGEH1, ANKRD9, DCPS, SAMSN1, SHMT1, PCSK1N, ZNF225, GTPBP3,
LTN1, AGO3, ESRP1, ESRRB, CEP57L1, KDM8, DOK4, NFKBIE, CHKA, WDFY2, FZD3, FUCA2, RBFA, ABO, CRYGS, RIPPLY2, TESK1, LCN2, SLC47A1, ZNF783, ZRSR2, TMEM54, SDHD, MICB, INTS6,
SLC38A7, DCAF6, DPP8, RP1L1, SLIRP, MATN4, STYK1, DEF6, SECISBP2L, ABCC6, CFAP100, CDC42EP1, LIPT2-AS1, EYA2, STK40, SORBS2, SLC35F4, MGLL, MTMR9, C2orf69, ECD, COL8A2, PLCXD2, C1R, POMC,
CBLB, ZNF823, PPP2R5B, RSPH10B2, DVL1, FKBP14, AP3M2, IRGQ, RGS19, PTPRE, EEF1D, MAPK4, DDX3X, PPP1CA, IQCE, MEF2D, ZNF320, FRAT2, FOXH1, THOC2, CLUH, ZNF506, PMAIP1, SART1, QRICH2,
LEMD2, SYNPO2, C15orf61, C1QL1, SNRNP200, CUL1, FAM199X
